Organism: Homo sapiens
Source: DSigDB
Evidence: expression signature from Connectivity Map microarrays

Up in HL60 cells (1):
DNAJB9

Up in MCF7 cells (15):
- ATF3 (activating transcription factor 3)
- BHLHE40 (basic helix-loop-helix family member e40)
- CCNG2 (cyclin G2)
- DDIT4 (DNA damage inducible transcript 4)
- DUSP4 (dual specificity phosphatase 4)
- EGR1 (early growth response 1)
- GDF15 (growth differentiation factor 15)
- HMGCS1 (3-hydroxy-3-methylglutaryl-CoA synthase 1)
- IFIT1 (interferon induced protein with tetratricopeptide repeats 1)
- INSIG1 (insulin induced gene 1)
- KLHL24 (kelch like family member 24)
- LPIN1 (lipin 1)
- MAFF (MAF bZIP transcription factor F)
- SAT1 (spermidine/spermine N1-acetyltransferase 1)
- SLC7A11 (solute carrier family 7 member 11)

Compound: metitepine
